Gene set: vancomycin DB14969 mouse GSE7793 sample 3396
Species: Mus musculus
Database: Enrichr library Drug Perturbations from GEO
Study: GSE7793
Set type: genes differentially expressed after treatment with a drug or compound
Resource: http://www.ncbi.nlm.nih.gov/geo/

Up-regulated or higher (292):
1110035H17Rik, 1700001G17Rik, 1700028E10Rik, 1700110I01Rik, 2510017J16Rik, 2900034C19Rik, 3110027N22Rik, 4733401D01Rik, 4930428O21Rik, 4930500H12Rik, 4930512B01Rik, 4930564B12Rik, 4930573O21Rik, 4933415A04Rik, 4933433M23Rik, 8030431A06RIK, 9230112J17Rik, A430005L14Rik, A530030E21Rik, AA986695, Abca12, Acd, Acot13, Actb, Adam33,
Adm, Ado, Ahcy, Ahsg, Alpk3, Amy2a4, Anapc2, Antxr2, Ap1b1, Apbb1, Aprt, Arhgap36, Arhgef12, Arhgef25, Arl8b, Armc10, Arnt2, Arr3, Atp1b3, Atp2b1, B230219N05Rik, Banp, Bcl9l, Best2, Bri3bp,
C1galt1c1, C1ql2, C79240, Ccdc97, Cct6b, Cdc5l, Cdr2, Cep57, Cep83, Chchd2, Chia1, Chrm4, Cip2a, Cln3, Clp1, Clstn1, Clta, Cmc2, Cngb1, Cnpy1, Cntln, Cox16, Cox6c, Creb3l4, Cryab,
Crygf, Cyp4a14, D3Ertd547e, D630024D03Rik, D930002L09Rik, Daglb, Dcun1d2, Dcxr, Ddx1, Defa29, Dera, Dhx36, Dhx40, Dnajb12, Dysf, Efcab3, Eif3h, Eif3j1, Elovl4, Esrp1, Exoc3l2, Exoc6b, Exosc5, Ezr, Fam220a,
Fance, Fbxo8, Frem1, Frg1, Frmd4b, Fxr2, Gabarap, Gabarapl2, Gabra2, Gabra6, Galc, Gbp2b, Gigyf1, Gltp, Gm10062, Gm10421, GM19558, GM19575, Gm4274, Gm5485, Gm7967, Gmpr2, Golga7, Gpn3, Gpr101,
Gpr107, Gstp1, Gstt2, H2-D1, Hacd3, Hmgb3, Hoxc9, Hspbp1, Hvcn1, Ilf2, Inpp5b, Ints15, Itga8, Itm2c, Jade3, Kcnj14, Kcnv2, Khdrbs3, Kif1b, Kis2, Klhdc3, Kyat3, Lemd2, Lsm14b, Ly6g6c,
Lypd1, Lzts3, Magoh, Mal, Man2b1, Manea, Map2k1, Mbd6, Mc2r, Med9, Mfng, Mid1ip1, Mid2, Mir9-2hg, Mknk1, Mlst8, Morc4, Pfn2, Mpp3, Mpz, Mrpl48, Mrps5, Mtmr10, Mto1, Mxra7,
Nae1, Nagk, Nags, Ncoa7, Ndufa8, Ndufv1, Nek11, Nhp2, Nifk, Nol3, Nsmce3, Lnpk, Osbpl1a, Osgep, Particl, Pask, Pdxk, Pgghg, Phldb2, Pim2, Pla2g4c, Plekhm1, Plpp5, Podxl, Polr2c,
Polr2m, Ppme1, Ppp1r14bl, Prcp, Prl3d1, Ptbp2, Pus7, Qars1, Rad51ap1, Rasl11b, Rbbp7, Rcbtb2, Rcor2, Rdx, Rhox5, Rmdn3, Rnd2, Rnf215, Rpl10, Rps29, Rps6ka2, Rrm1, Sap30l, Scarb1, Scyl1,
Sdccag8, Sdf2, Serpinb1a, Sf3b1, Sgce, Slc1a4, Slc23a3, Slc25a3, Slc2a10, Slc48a1, Slc6a8, Smap1, Smpdl3b, Smurf1, Smyd3, Snorc, Spop, Sppl2a, Spryd4, Sptb, Srgn, Srp54a, St6gal1, Strn4, Stt3a,
Sugct, Surf4, Swi5, Tagap1, Tbx6, Tcaf1, Tfcp2, Them7, Tle1, Tle4, Tmem269, Tmem97, Tmprss5, Tnn, Tpbpa, Tpcn1, Tpst2, Trim27, Trim30d, Trpc4, Tsen15, Tsen54, Ttc5, Tube1, Tubgcp3,
Tyw1, Uap1, Ubr5, Uchl5, Uvssa, Vdac2, Wwox, Xk, Xylb, Yipf2, Ykt6, Ythdf3, Zfp113, Zfp64, Zfp788, Zfp983, Zmynd10

Down-regulated or lower (308):
1500011B03Rik, 1700001O22Rik, 1810065E05Rik, 4930447F24Rik, 4930453J04Rik, 4930480K02Rik, 5430434N17Rik, 5530601H04Rik, 5830435N06Rik, 5830448L01Rik, 6030487A22Rik, 6230400D17Rik, 8030456M14Rik, 9430053O09Rik, A130006I12Rik, A230038B01Rik, A330001L22Rik, Abhd5, Ace, Acer2, Ackr3, Adgrl3, Anapc4, Ankrd10, Ano4,
Anxa8, Appl2, Arf6, Arhgap1, Arl4c, Asf1b, Atg7, Atp5mj, Atp6v0e, Atp9a, B230325K18Rik, Banf2, BC022687, BC029214, Bcl6, Bex2, Birc2, Bsdc1, Btnl2, C030040A22Rik, C530014P21Rik, C77805, C8g, Calu, Cap2,
Carhsp1, Cbx4, Ccnk, Ccr1, Ccr1l1, Cct2, Cd160, Cdc42se1, Cdh7, Cdk19, Cfap141, Chrna1, Clnkos, Clpx, Clxn, Clybl, Cops8, Copz2, Cox15, Cpq, Cript, Cstf2t, Ctsb, Cul7, Cyb5r4,
Cpn1, Cyp1b1, Cyp2a12, Cyp2c23, Cyp2e1, Cyp4x1, D7Ertd783e, Defb45, Dennd5a, Dhtkd1, Diaph3, Dock4, Drd1, Dsn1, Dynlrb1, E230032D23Rik, Egln3, Eif1ad8, Eif2b1, Elf3, Elovl5, Emc7, Emp3, Eno1b, Entpd1,
Eogt, Eqtn, F13b, Fads2, Faim, Fbxw21, Fcgrt, Fgd2, Fhl2, Fpr2, Galnt4, Gars1, Glmn, Gls, Gm12481, Gm2381, Gm36723, Gm4354, Gm9054, Gm9706, Gmip, Gpc4, Gpm6b, Grin3b, Gstt1,
Gtpbp3, Gzma, H2-M9, H2AFB1, Hddc2, Hgs, Hmces, Hmgcl, Hopx, Hras, Hrc, Htr1b, Ifitm7, Ift22, Isyna1, Itgb2, Josd1, Kank2, Kazn, Kcnq5, Kctd5, Kif12, Kif14, Kif5c, Kif6,
Kit, Klf9, Kpna6, Krt19, Lamb2, Lao1, Litaf, LOC100504949, Lpl, Lrch3, Lrrc2, Lsm4, Lxn, Map1a, Mat1a, Mbd3l1, Miip, Mknk2, Mkrn2, Mmp24, Mmut, Mpzl2, Mr1, Mrfap1, Mrps6,
Myl12b, Myrip, Nabp2, Nanp, Ndufa9, Ndufaf1, Ndufb10, Nepn, Nfe2l2, Nfx1, Nipsnap3a, Nop2, Ntm, Ntrk1, Nucleolin, Pam16, Pcgf1, Pde1c, Per3, Perp, Pgbd5, Pi4kb, Pnkp, Pnrc2, Prdm10,
Prdx6, Prelid2, Prkn, Prl3b1, Prnp, Prss3, Prss32, Psmc3ip, Ptcd2, Pwwp3a, Qki, Qprt, Rab1b, Rbks, Rbm33, Rbpj, Rdh16, Reg1, Reg2, Rexo1, Rfwd3, Rfx7, Rfxap, Rgs10, Ribc1,
Rnf111, Sag, Rnpep, Rps20, Rptoros, Rsrp1, Samd9l, Sbk1, Scrn2, Septin9, Sgk1, Sgpp1, Sh2d3c, Sh3bp5, Sik3, Sil1, Skic2, Slamf9, Slc15a2, Slc18a3, Slc22a8, Slc27a3, Slc29a4, Slc37a1, Slc37a3,
Slc39a6, Slc4a5, Slco2b1, Slfn5, Smtnl1, Smyd2, Snrpa1, Snx3, Snx4, Spam1, Stambp, Stk26, Stk38, STRA13, Syt3, Taf1c, Tarbp2, Tbcel, Tcl1b4, Tecr, Tectb, Thap6, Tifab, Timm50, Tinag,
Tmc4, Tmem129, Tmsb4x, Tob2, Traf4, Trappc2l, Treml1, Trim28, Trim30a, Trmt112, Tsfm, Ttc21b, Ttc39c, Tuba1b, Tubgcp6, Txn1, Uchl3, Ugt8a, Usp21, Usp39, Vdac3, Vps26b, Vps45, Vstm5, Wasf2,
Wdr74, Wrn, Zbtb40, Zfc3h1, Zfp324, Zfp944, Zfp963, Zmiz2
